Organism: Homo sapiens
Source: CM4AI KOLF21J CRISPRi Gene Perturbation Atlas, Harmonizome

Up-regulated genes (262):
AADACL3 AARSD1 ABCA13 ABHD17B ABO ACP4 ACTA2 ADAM12 ADAT3 ADCY4 ADGRF3 AGBL1 AHNAK2 AKNAD1 AKR1C2 ALOXE3 ANKRD18A ANKRD7 APOBEC4 APOBR ARF5 ARSH ATM ATOH7 ATP13A5
BDKRB1 BECN1 BOLL BPHL BRINP2 BRINP3 BTC BTN1A1 C17orf107 C1orf105 C1orf116 C22orf42 C5AR2 C6orf118 C7orf25 C7orf78 CAPN14 CATSPERD CCDC9B CCN4 CCNG2 CCNI2 CCR8 CD19 CD300LF
CD55 CD80 CDH10 CEACAM1 CELA2A CFAP157 CFAP58 CFAP61 CFAP69 CHRNA4 CHRNG CIROZ CLEC4G CLEC5A COL28A1 COPB1 COX4I2 COXFA4L3 CPSF4 CRX CRYGN CSMD3 CTRL CTSO CTSS
DDX4 DHH DLEC1 DMP1 DNAH10 DNAH8 DOK7 DRICH1 DSCAM DUOX2 DZIP3 EGR3 EMCN EPB41L3 EPO ERVW-1 FAM153A FAM163A FAM168B FATE1 FCSK FGD1 FKRP FOLR1 FSHR
GALC GARIN6 GATA6 GCNT3 GDF6 GFI1B GJA4 GLT6D1 GLYATL3 GOLGA6A GPAT3 GPATCH2 GPR12 GPR22 GPR75 GPRC5A GRK1 GRP GSG1L GUCY2D H3C13 H4C4 HBP1 HCLS1 HIGD1B
HLA-DOB HPS5 HSD17B4 IGFBP7 IL18R1 IL5 IL9R INHBA IPPK IZUMO3 JHY KCNK3 KDM5C KIF19 KRTAP13-4 KY LAMA4 LBH LCAT LHX1 LILRA6 LIX1 LMO3 LMX1A LOC124903372
LOC124906010 LRCOL1 LST1 LTB4R2 LYNX1 ME3 MEPE MMP14 MORN5 MRPS34 MT1M MYH15 MYO1G MYOZ2 NAT2 NDUFS2 NECAB2 NELL1 NKAPL NPFF NRDC NTF4 NTNG2 NUDT3 OPN1SW
OPRK1 OR11A1 OR4D1 OSGIN1 OSTN P2RY8 PAK1IP1 PAX7 PCDHGA12 PDC PEA15 PGLYRP1 PI16 PIK3C2G PKD1L1 PKP1 PNLDC1 PPM1G PPP2CA PRDM7 PRKCQ PRMT7 PSORS1C2 PTGER4 PTGS2
PTPRC RAPSN RDH16 REPS2 RGS8 RHOV RMND1 RNASE9 ROPN1B RPF2 RRH SEC13 SELL SERPINF2 SERTM2 SH3GL2 SLC10A6 SLC22A24 SLC22A9 SLC25A45 SLC41A2 SLC6A12 SLC6A3 SLC7A6OS SLFN11
SMIM22 SMLR1 SPAAR SPAG1 SPATS1 SPDYE6 SPINK6 STRIT1 SYNE3 SYTL5 TAP1 TBX10 TCEA3 TEX26 TEX48 TGM3 TKTL1 TMEM255A TNFAIP3 TNFAIP6 TRIM77 TSPAN7 UBQLNL VCPIP1 VCX3A
VPS28 WAS XKR3 XRCC4 YIPF7 ZNF132 ZNF436 ZNF446 ZNF536 ZNF831 ZNF835 ZPBP

Silenced gene: PKIB
